LJP006 LNCAP 3H-geldanamycin-0.37
Homo sapiens, Enrichr library LINCS L1000 Chem Pert

Set type: genes differentially expressed after treatment with a drug or compound
Resource: https://clue.io/

Up-regulated or higher (48):
CAV1, S100P, CLU, SERPINH1, SLC7A11, EFNB2, HSPB1, ID3, CRELD2, SFRP4, RUBCNL, RAD9A, HSP90B1, MCAM, HSPA8, PPP1R15A, PDIA4, HSPE1, TGFBR2, TSPAN13, CXCL2, ANO1, DNAJB9, HSPA6, SYBU,
BAG3, COL3A1, HSPH1, HSPA5, EDEM1, DDIT3, AKAP17A, LAMA3, SDF2L1, MANF, APBB2, JMJD6, DNAJB1, DNAJA1, CHST15, HSP90AB1, CHORDC1, HSPA4L, AMIGO2, GPX3, LYZ, EFEMP1, HERPUD1

Down-regulated or lower (30):
ADCY1, AHNAK, AKT3, ANXA4, BEX1, CASP10, CDK5R1, CXADR, CYCS, DAPK1, GGCT, GSE1, KRAS, MMP7, NFKBIA, NTRK2, PDZK1, PDZK1IP1, PRKAR2B, QPCT, RAD23B, RHOBTB3, RTN1, SEMA6A, SERPINB9,
TMSB15A, TP53I3, TST, TUBB2A, VCAN
